# AZ-6102

Organism: Homo sapiens
Source: Enrichr library LINCS L1000 Chem Pert Consensus Sigs
Set type: genes differentially expressed after treatment with a drug or compound
Resource: https://maayanlab.cloud/sigcom-lincs/#/Download

Up-regulated or higher (248):
XPO7, TMEM176B, COMMD3, SLPI, RUBCNL, HMOX1, RRAS, HCK, CEACAM5, ZNF185, ADAMTS1, LIMS1, FPR1, LAMA3, ZEB1, MX2, CAVIN3, RIN2, SLC30A1, IL2RG, DOK5, ATF3, MT1H, NSDHL, MAFB,
GNA15, TCF4, CHI3L2, VSIG4, MAGEA12, TNFSF10, F3, VCAN, LAMB3, FAM107A, KIAA0040, ZHX2, MT1G, BASP1, RUNX1, FXYD3, PMP2, TRIM29, CLEC7A, C1RL, GRIA2, SPRR3, DUSP5, ENTPD1, SQSTM1,
GFAP, PF4, PDGFC, AIM2, GPX2, ANOS1, NPL, PEX5, TXNDC9, CXCL5, LAPTM5, SLC2A1, GAP43, S100A2, HBD, SERPINA1, CXCL14, BGN, KRAS, NCALD, PDGFA, TF, MAGEA6, KRT17, NFKBIA,
TSPAN8, CDH6, PKM, NAMPT, HCCS, KDM7A, BCL3, BMP2, TGIF1, RELB, SPRR1B, PFKFB3, MSLN, CD9, CD163, CXCL3, TYMP, APOC2, ABLIM1, HMGCS1, CFB, SLC39A8, DEPP1, CD14, SLC31A2,
VAMP8, S100A8, SOD2, CXCL2, PHLDA2, PGGHG, HAMP, SPRR2B, KRT6B, TSC22D1, BCL6, CCL2, HBB, INSIG1, DDIT4, MOXD1, C1R, MAL, TNFAIP6, SLC4A1, IL1RN, SPIB, SLC7A11, LTF, MT1X,
CCN3, COPS7A, DRC9, ADAM28, IFNGR2, SELENOP, ID2, FCGR2A, EMP1, SLCO2B1, ID1, MT1F, MT2A, CHST2, CD55, CD86, MT1HL1, RGS2, YIPF6, F13A1, PLEK2, MCL1, SCG5, PIM2, IFI30,
WIPI1, THBD, SOCS3, MMP9, NCF2, IL6, CDKN1A, MAGEA1, S100P, COL6A2, HSPA6, MUC5B, PODXL, BIRC3, SPRY4, PTX3, RGCC, LMO4, ALOX5AP, FCGBP, MS4A4A, PLAUR, MFHAS1, SATB2, SGK1,
CDK14, ADIRF, SLA, SELENBP1, STEAP3, ITGB4, GEM, SH3TC1, ENO2, TCIM, CSNK1A1, KRT6A, LMO2, JAG1, IL32, VOPP1, PPBP, VEGFA, TMT1A, SLC19A2, TNFRSF10B, MT1E, MT1M, ODC1, CXCL8,
PI3, KDELR3, MAGEA3, MMP1, ASNS, TACSTD2, MMP11, PLBD1, CEACAM6, PSD3, TRIB3, CA2, EIF5, CD40, TJP2, CXCR4, GDI1, CD37, C5AR1, ICAM2, GUCY1B1, ISG20, PTPRZ1, TFPI, SLC25A37,
TCN1, MAPK6, LAMC2, TRAF5, TLR2, DEFB1, ALAS2, CLU, CHI3L1, GFPT2, CP, ROBO1, ACKR3, PLTP, S100A9, TNFAIP3, ID3, SDC4, RFTN1, UCP2, TNFSF13, GLUL, TRIB2

Down-regulated or lower (242):
A2M, ABAT, ABCA8, ABCD3, ACAA1, ACAD8, ACOT7, ACTA2, ACTG2, ADH1B, ADO, AHCY, AKR1B1, ALDH1A1, ALDH1A2, AMIGO2, ANXA1, ANXA4, APH1A, APOBEC3G, ARL6IP1, ATP11B, ATP5F1E, ATP8A1, AUTS2,
BCOR, BDNF, BEX1, BOP1, BSPRY, CALD1, CASP10, CASP2, CAVIN1, CCL5, CCND2, CCP110, CD34, CD48, CD52, CD8A, CD96, CDC42EP3, CEACAM1, CFD, CHAC1, CHRDL1, CILP, CITED2, CNN1,
COL1A2, COL2A1, COL4A3, CPE, CRABP1, CREB3L2, CRYBG1, CTBP2, CTSG, CTSW, CTSZ, CUL1, CYC1, DAPK1, DDX3Y, DHRS3, DKK1, DLK1, DPYSL3, DSP, DUSP2, EFHD1, EHMT2, EIF1AY, EIF5A,
ELOC, ELOVL4, ERMP1, ESRP1, FABP4, FAM169A, FBXO11, FHL1, FHOD3, FLG, FLNB, FNBP1, FSTL1, GABRP, GALNT11, GAMT, GATA6, GLB1L2, GLO1, GLS, GPX3, GREB1, GSTM3, GUSB, HACD2,
HAUS6, HIRA, HLA-DPB1, HLA-DQA1, HMG20B, HOXC6, HOXD1, HPGD, HSPA5, ISYNA1, ITM2A, KANK1, KDM5D, KLK5, KRT81, LDB3, LDOC1, LGALS1, LGALS3BP, LGR4, LMOD1, LRP2, LRPPRC, LSM5, LY6E,
MALL, MAP7, MDFIC, MFSD12, MN1, MOAP1, MPO, MPPED2, MXRA7, MYBL1, MYBPC1, MYO5C, MYOF, NCAPD3, NCOA2, NEFH, NEIL3, NELFCD, NETO2, NFATC3, NID2, NKX2-1, NME4, NPR3, NPTX2,
NR3C1, NRP1, NSG1, NTAN1, NUP160, NUTF2, NXN, OGN, OLFM1, OPN3, PCK1, PCP4, PDCD4, PDGFD, PDIA4, PDLIM3, PEG10, PEG3, PEX11A, PGAM1, PGAP1, PGAP2, PKP2, PLAAT3, PLAC8,
PLCXD1, POLR2L, PON3, PPM1B, PPP1R13B, PPP1R17, PRKCB, PRPF8, PTGER4, PTGIS, PTPN13, PUF60, PXMP2, RAB11FIP1, RAB5IF, RAD21, RBP1, RFC5, RNF125, ROPN1B, RPS4Y1, SCAF4, SCGB1D2, SCGB2A2, SCRIB,
SCUBE2, SERPINE2, SIDT1, SLAMF7, SLC16A4, SLC17A6, SMARCA1, SNAP25, SPATA20, SPIN1, SPINK2, SRC, SRD5A1, SRPX, SSH1, STAP1, STAT4, STK10, SYT1, TAC1, TCEAL2, TECR, TIMM22, TM4SF20, TMOD3,
TPD52, TPD52L1, TSPAN4, TSPYL5, TTC39A, TUBA3D, TUBA4A, TYR, VNN1, VPS13A, VTCN1, WASF1, WT1, WWTR1, YEATS4, YME1L1, ZDHHC11
